Organism: Homo sapiens
Source: Harmonizome dataset CMAP Signatures of Differentially Expressed Genes for Small Molecules
Set type: small molecule perturbation
Association: gene-small molecule associations by differential expression of gene following small molecule perturbation
Measurement: gene expression by microarray

Increased expression (99):
- ID3 (inhibitor of DNA binding 3)
- AGPAT4 (1-acylglycerol-3-phosphate O-acyltransferase 4)
- CREM (cAMP responsive element modulator)
- CDKN2D (cyclin dependent kinase inhibitor 2D)
- THBS1 (thrombospondin 1)
- CCL22 (C-C motif chemokine ligand 22)
- TUBB2A (tubulin beta 2A class IIa)
- SNTB2 (syntrophin beta 2)
- DUSP4 (dual specificity phosphatase 4)
- GLIPR1 (GLI pathogenesis related 1)
- ING4 (inhibitor of growth family member 4)
- FTH1 (ferritin heavy chain 1)
- RBM47 (RNA binding motif protein 47)
- CDC14A (cell division cycle 14A)
- CLDND1 (claudin domain containing 1)
- PLAUR (plasminogen activator, urokinase receptor)
- FAM114A1 (family with sequence similarity 114 member A1)
- EPAS1 (endothelial PAS domain protein 1)
- CCDC69 (coiled-coil domain containing 69)
- PDE4D (phosphodiesterase 4D)
- PDE4B (phosphodiesterase 4B)
- DUSP8 (dual specificity phosphatase 8)
- TMEM242 (transmembrane protein 242)
- ABCA1 (ATP binding cassette subfamily A member 1)
- TRPS1 (transcriptional repressor GATA binding 1)
- AREG (amphiregulin)
- CD38 (CD38 molecule)
- COL9A3 (collagen type IX alpha 3 chain)
- NR4A2 (nuclear receptor subfamily 4 group A member 2)
- BCL3 (BCL3 transcription coactivator)
- GK (glycerol kinase)
- PTPN22 (protein tyrosine phosphatase non-receptor type 22)
- PLSCR1 (phospholipid scramblase 1)
- DOCK4 (dedicator of cytokinesis 4)
- ARL4C (ARF like GTPase 4C)
- MCAM (melanoma cell adhesion molecule)
- ITGB5 (integrin subunit beta 5)
- CCL20 (C-C motif chemokine ligand 20)
- GABARAPL1 (GABA type A receptor associated protein like 1)
- WIPI1 (WD repeat domain, phosphoinositide interacting 1)
- LDLRAD4 (low density lipoprotein receptor class A domain containing 4)
- GAB2 (GRB2 associated binding protein 2)
- ZFTRAF1 (zinc finger TRAF-type and ring finger containing 1)
- SGCB (sarcoglycan beta)
- OLR1 (oxidized low density lipoprotein receptor 1)
- NT5E (5'-nucleotidase ecto)
- SDC2 (syndecan 2)
- SPTAN1 (spectrin alpha, non-erythrocytic 1)
- CAP2 (cyclase associated actin cytoskeleton regulatory protein 2)
- RIT1 (Ras like without CAAX 1)
- ISG20 (interferon stimulated exonuclease gene 20)
- KLF6 (KLF transcription factor 6)
- ATXN1 (ataxin 1)
- APAF1 (apoptotic peptidase activating factor 1)
- AXL (AXL receptor tyrosine kinase)
- NR4A3 (nuclear receptor subfamily 4 group A member 3)
- SH3TC1 (SH3 domain and tetratricopeptide repeats 1)
- TPM4 (tropomyosin 4)
- TNFRSF12A (TNF receptor superfamily member 12A)
- FTH1P5 (ferritin heavy chain 1 pseudogene 5)
- PPP1R16B (protein phosphatase 1 regulatory subunit 16B)
- NFATC1 (nuclear factor of activated T cells 1)
- BAIAP2 (BAR/IMD domain containing adaptor protein 2)
- GBP2 (guanylate binding protein 2)
- PTBP3 (polypyrimidine tract binding protein 3)
- MIR22HG (MIR22 host gene)
- CD86 (CD86 molecule)
- GSDME (gasdermin E)
- DNMBP (dynamin binding protein)
- ACVR1 (activin A receptor type 1)
- ANXA2P2 (annexin A2 pseudogene 2)
- IER3 (immediate early response 3)
- IL10RA (interleukin 10 receptor subunit alpha)
- DUSP1 (dual specificity phosphatase 1)
- GPR183 (G protein-coupled receptor 183)
- CCNG2 (cyclin G2)
- PLK4 (polo like kinase 4)
- MCTP2 (multiple C2 and transmembrane domain containing 2)
- NCOA3 (nuclear receptor coactivator 3)
- BMP6 (bone morphogenetic protein 6)
- FLOT1 (flotillin 1)
- PTPRO (protein tyrosine phosphatase receptor type O)
- PHLDA1 (pleckstrin homology like domain family A member 1)
- TIMP1 (TIMP metallopeptidase inhibitor 1)
- RAB8B (RAB8B, member RAS oncogene family)
- GNG11 (G protein subunit gamma 11)
- JOSD1 (Josephin domain containing 1)
- IL1RN (interleukin 1 receptor antagonist)
- RHOB (ras homolog family member B)
- SAT1 (spermidine/spermine N1-acetyltransferase 1)
- ST3GAL5 (ST3 beta-galactoside alpha-2,3-sialyltransferase 5)
- ANXA2 (annexin A2)
- CAPN2 (calpain 2)
- NR4A1 (nuclear receptor subfamily 4 group A member 1)
- B9D2 (B9 domain containing 2)
- KYNU (kynureninase)
- WDR1 (WD repeat domain 1)
- MXD4 (MAX dimerization protein 4)
- LPP (LIM domain containing preferred translocation partner in lipoma)

Decreased expression (100):
- FRMPD1 (FERM and PDZ domain containing 1)
- DPH2 (diphthamide biosynthesis 2)
- FGF23 (fibroblast growth factor 23)
- CDHR2 (cadherin related family member 2)
- MRTO4 (MRT4 homolog, ribosome maturation factor)
- ARHGEF10L (Rho guanine nucleotide exchange factor 10 like)
- RRP9 (ribosomal RNA processing 9, U3 small nucleolar RNA binding protein)
- HAAO (3-hydroxyanthranilate 3,4-dioxygenase)
- PUS7 (pseudouridine synthase 7)
- MCM3AP-AS1 (MCM3AP antisense RNA 1)
- DPY19L2P2 (DPY19L2 pseudogene 2)
- PPP4R3B (protein phosphatase 4 regulatory subunit 3B)
- PODXL2 (podocalyxin like 2)
- EEF2KMT (eukaryotic elongation factor 2 lysine methyltransferase)
- SLC39A14 (solute carrier family 39 member 14)
- CDON (cell adhesion associated, oncogene regulated)
- SEMA3G (semaphorin 3G)
- ZC4H2 (zinc finger C4H2-type containing)
- CCL2 (C-C motif chemokine ligand 2)
- CAD (carbamoyl-phosphate synthetase 2, aspartate transcarbamylase, and dihydroorotase)
- PLPPR3 (phospholipid phosphatase related 3)
- TMEM212 (transmembrane protein 212)
- HSPA4L (heat shock protein family A (Hsp70) member 4 like)
- INO80D (INO80 complex subunit D)
- NNAT (neuronatin)
- MAK16 (MAK16 homolog)
- DDN (dendrin)
- TERT (telomerase reverse transcriptase)
- WDR3 (WD repeat domain 3)
- MYC (MYC proto-oncogene, bHLH transcription factor)
- DDX31 (DEAD-box helicase 31)
- VPS33A (VPS33A core subunit of CORVET and HOPS complexes)
- IFIT1 (interferon induced protein with tetratricopeptide repeats 1)
- RPUSD2 (RNA pseudouridine synthase domain containing 2)
- MRNIP (MRN complex interacting protein)
- NTHL1 (nth like DNA glycosylase 1)
- NR1D2 (nuclear receptor subfamily 1 group D member 2)
- FOXRED2 (FAD dependent oxidoreductase domain containing 2)
- KHDRBS2 (KH RNA binding domain containing, signal transduction associated 2)
- COA7 (cytochrome c oxidase assembly factor 7)
- PPAT (phosphoribosyl pyrophosphate amidotransferase)
- UNG (uracil DNA glycosylase)
- ZNF696 (zinc finger protein 696)
- ACADS (acyl-CoA dehydrogenase short chain)
- CDK20 (cyclin dependent kinase 20)
- PIGL (phosphatidylinositol glycan anchor biosynthesis class L)
- CHAC1 (ChaC glutathione specific gamma-glutamylcyclotransferase 1)
- FAM86C1P (family with sequence similarity 86 member C1, pseudogene)
- FJX1 (four-jointed box kinase 1)
- GNL3 (G protein nucleolar 3)
- SLC16A6 (solute carrier family 16 member 6)
- PLEKHG6 (pleckstrin homology and RhoGEF domain containing G6)
- SDF2L1 (stromal cell derived factor 2 like 1)
- ARSB (arylsulfatase B)
- PES1 (pescadillo ribosomal biogenesis factor 1)
- ADGRA3 (adhesion G protein-coupled receptor A3)
- NOL6 (nucleolar protein 6)
- NMB (neuromedin B)
- PPAN (peter pan homolog)
- MRPL12 (mitochondrial ribosomal protein L12)
- CHST10 (carbohydrate sulfotransferase 10)
- APOH (apolipoprotein H)
- ADA2 (adenosine deaminase 2)
- TFAP4 (transcription factor AP-4)
- C5 (complement C5)
- WDR43 (WD repeat domain 43)
- RHOBTB2 (Rho related BTB domain containing 2)
- ADAM15 (ADAM metallopeptidase domain 15)
- FLT3 (fms related receptor tyrosine kinase 3)
- FLT4 (fms related receptor tyrosine kinase 4)
- ANKRD55 (ankyrin repeat domain 55)
- SLC2A6 (solute carrier family 2 member 6)
- TWNK (twinkle mtDNA helicase)
- CARD9 (caspase recruitment domain family member 9)
- MRM1 (mitochondrial rRNA methyltransferase 1)
- HCG4 (HLA complex group 4)
- PFAS (phosphoribosylformylglycinamidine synthase)
- HAMP (hepcidin antimicrobial peptide)
- STEAP3 (STEAP3 metalloreductase)
- PRDM13 (PR/SET domain 13)
- FAM86B1 (family with sequence similarity 86 member B1 (gene/pseudogene))
- HSPB6 (heat shock protein family B (small) member 6)
- FAM13C (family with sequence similarity 13 member C)
- ADAMTS1 (ADAM metallopeptidase with thrombospondin type 1 motif 1)
- TAF4B (TATA-box binding protein associated factor 4b)
- CYP17A1 (cytochrome P450 family 17 subfamily A member 1)
- PTGES2 (prostaglandin E synthase 2)
- EFNA3 (ephrin A3)
- KAT2A (lysine acetyltransferase 2A)
- SLC39A4 (solute carrier family 39 member 4)
- MBTPS2 (membrane bound transcription factor peptidase, site 2)
- SLC29A2 (solute carrier family 29 member 2)
- ARRB1 (arrestin beta 1)
- TEC (tec protein tyrosine kinase)
- ZNF768 (zinc finger protein 768)
- PTRH2 (peptidyl-tRNA hydrolase 2)
- STRA13
- COX16 (cytochrome c oxidase assembly factor COX16)
- PCYT2 (phosphate cytidylyltransferase 2, ethanolamine)
- CCDC86 (coiled-coil domain containing 86)

Gene list: podophyllotoxin-2540
